Gene list: Amineptine
Species: Homo sapiens
Database: Enrichr library LINCS L1000 Chem Pert Consensus Sigs
Set type: genes differentially expressed after treatment with a drug or compound
Resource: https://maayanlab.cloud/sigcom-lincs/#/Download

Up-regulated or higher (244):
MXRA8, ADCY9, GATAD2A, LGALS1, EXT1, NOL11, BNC2, MREG, PRPH, SPRY2, MFAP5, SLCO4A1, AREG, NAV2, DSG3, HOXB6, JAKMIP2, FILIP1L, PTTG1, GTF3A, NUP85, MORC4, MOK, CCT5, GREM1,
IL32, RAB8A, RIN2, SERPINF1, RCAN2, MAB21L2, TMEM176A, LMNB1, PCOLCE, COL6A3, PAFAH1B1, ADCY1, PPP1R3C, DPYSL3, TGFBI, MMP19, WASHC5, ACP5, DPYD, SORL1, TOP2A, AGL, ASPN, CALHM2, SLC7A5,
CD44, COMP, FGFR4, CD320, HSPB8, PTS, TXNDC9, TENT4A, CDKN3, S100P, SNX7, SUCLA2, DENND1B, HSD17B2, NMNAT2, FLNB, SHOX2, NR1H2, PHLDA1, FBP1, CHAC1, DDR2, NFATC3, TMEM70, JPT1,
CNTNAP2, PCSK5, PRPF4, ANXA2, C2CD5, SCG2, RHOBTB3, CRYAB, MBP, EBNA1BP2, MYBL1, RBFOX1, CENPE, SYT1, TPM4, RNH1, RTN2, TPBG, OPN3, REEP1, POSTN, ACAT2, CDH11, DNAJB6, CTSK,
IFRD2, HOXC6, TIMP2, KPNA2, PLEKHA5, ASCL1, VEGFA, SPRY4, MSANTD2, CILP, GSTT1, DIO1, LAP3, TAGLN, TUBB2B, LYZ, CALCA, EGR2, ELOC, NRP1, ALDH7A1, ZBTB18, S100A4, MX1, TIMM9,
CA11, GJA1, DUSP5, TYROBP, NFKBIE, KMO, MB, ENPP1, IPO5, KRT19, MTRR, DPP4, S100A14, LAT2, GNA15, PTPRC, CHRNA3, WASF1, CXCL14, MYBPC1, LAMP5, IL1RN, THBS2, FBLN1, PDLIM3,
FGFBP1, RAB25, CLDN4, AMIGO2, UPP1, MN1, LPCAT1, GNLY, MCM3, SLC30A1, AEBP1, SLN, PLS3, HBD, DSE, NAT1, CITED1, PNMA2, FUT1, TNNT1, PMM2, CDH6, COL16A1, ZBTB20, NFKB2,
SUPV3L1, FCHO1, SDC1, CLIC1, TNNC2, EIF3B, TGM1, MFAP4, ALOX15B, LGALS3BP, CCNB1, CRABP2, BYSL, MXRA7, FCGR2B, ACAA2, ESRP1, STEAP3, PYCARD, TIMP3, ST6GALNAC5, UCK2, CDC25B, ANK2, KCTD12,
OLFML2B, PRKCH, MAPK13, ASS1, COLEC12, EFR3A, SLC19A2, BEX1, ECM1, JMJD6, PITX1, MYH2, CNDP2, FRZB, CD248, CDC20, ITGB2, LY6E, ADGRG2, B3GNT2, RET, TMEM176B, ISL1, IL20RA, CASP1,
ITGAM, DAXX, ACTA1, CGA, PTPN13, GMFB, MMP1, DLC1, SPON2, PDLIM5, WWC2, HOXC10, TTN, SERPINB5, ELOVL2, COL3A1, CD99, OLFML3, ISLR

Down-regulated or lower (244):
ZEB1, HLA-B, RNASE3, NRGN, PAK1, SLPI, CLC, FOLR1, ALDH2, TM4SF1, KLHL24, NRN1, MT1HL1, PRTN3, DRC9, IDH2, GAD1, ATP6V0E2, NINJ2, UGT2B28, IGFBP2, SLC4A4, FOS, CXADR, FAM162A,
GRIA2, KDM3A, MSRA, EGLN1, TGFBR2, COX4I1, SLC25A12, RIPOR2, LEPR, SAT1, SOD2, ITGB3, DDHD2, GIMAP6, GPC4, IPCEF1, IKZF1, PIK3CD, KRT5, ADD3, DNAJC6, MYB, FAM171A1, PDK4, SERPINI1,
ABLIM1, TP53I3, POLD4, PDK1, PPOX, MECOM, COL4A2, GPM6B, SMARCA2, CKB, RBP4, ALDH3B1, PON2, CHPT1, CXCL8, IGFBP3, CEP68, MYCL, TNFSF10, MICAL2, USP7, PDZK1IP1, STEAP1, MAGED2, ENO2,
P2RY13, RHOB, NMB, PRSS21, WFDC2, CIB1, UBE2E3, RARRES1, STC1, SLC35E3, SRGN, HSPB1, PRG2, CAVIN2, NMT2, PNRC1, ICAM1, ACSL3, KCNJ16, RGS13, XK, SOSTDC1, GNA11, MAGEA3, TIMP4,
RPL12, DHCR24, SERPINE2, AIM2, TBC1D15, NMU, FAM13A, APOBEC3B, CALM3, TERF2, KCNN3, CD9, LY75, PDE2A, CD27, RPL29, MT1G, NCK2, DEPP1, PRKAR2B, ATP5MC2, E2F2, AQP1, SLC22A4, MRPS16,
PLCG2, ALDH5A1, TMEM134, ABCC4, TPSAB1, AKAP7, POU2AF1, NTRK2, WIPF2, SPAG4, SORBS2, ALDH6A1, ORAI3, CAV2, MMRN1, C1RL, TARBP1, COL9A2, MARCKS, TCL1A, NQO1, COL9A3, CPA3, TYRP1, RPL15,
RGCC, ERG, MT1E, MMP12, APBB2, CRYM, HEY1, AGTR1, KLF2, ALDH18A1, CXCL1, LMO4, RPL14, TSC22D1, ID3, NPDC1, CES1, ANKZF1, MT2A, MT1F, AKR1B1, ALDH1A1, PCK1, PHYH, TPSB2,
UCHL1, COL18A1, SULT1A1, BMP2, TSPO, B2M, MT1X, GIMAP5, SERPINA3, RGS1, PASK, TFPI, GNAI1, GOLGA8A, MAGEA6, S100A2, HLA-DQA1, CLU, CXCL2, MAGEB2, LCN2, SLC1A1, OGA, BBOF1, CD59,
GSDMB, TAL1, CXCL5, NCOA1, P4HA1, LTF, SPP1, SEL1L3, OLFM4, HLA-DRA, ADI1, C3, DDIT4, RPS5, HAT1, SAXO6, FUCA1, CDKN1A, FOSB, GNG11, RERGL, FOXC1, MT1M, ERBB3, TIE1,
ID1, MSN, VWA5A, NDUFB1, CCNO, PRAME, MSX1, SOX17, MEF2C, ARG1, YPEL5, CRIP1, CYBRD1, SIRT3, EAF2, MT1H, DNAJB4, CSGALNACT1, KRT15
